# Zileuton-450 mg/kg in Corn Oil-Rat-Kidney-5d

Organism: Rattus norvegicus
Source: Enrichr library DrugMatrix
Set type: genes differentially expressed in rat or human cells and tissues after a compound
Resource: https://ntp.niehs.nih.gov/drugmatrix/

Up-regulated or higher (329):
Rnaset2, Tmem150a, Nudt7, Adtrp, Psmb3, Ndufb7, Ces1e, Park7, Gsr, Hsd17b10, Tmem223, Rexo2, Popdc2, Mrpl50, Slc22a1, Glyatl2, Cept1, Rps5, Amhr2, Hmgb1, Washc3, Rsl1d1, Ccdc126, Cox7b, Me1,
Hddc2, Coq3, Asb8, Nat8f3, Psma2, Glrx3, Rmdn1, Commd6, Snrnp27, Acaa2, Polr2g, Rmi1, Pitrm1, Psmb4, Psmd5, Snx2, Slc15a1, Ptcd3, Rps8, Igfbp3, Mtarc2, Trim28, Taf11, Bckdhb, Glod4,
Mtx2, Slc22a12, Tgoln2, Kmo, Psph, Krt7, Prodh2, Fahd2a, Rpl32, Pfdn1, Ldhal1, Tbca, Ola1, Mpst, Anxa1, G6pc1, Gchfr, Plrg1, Hnrnpk, Atg12, Arl8a, Rreb1, Acadvl, Med1, Timm8a1,
Tollip, Dcxr, Rps17, G0s2, Ncbp1, Igfbp2, Slc25a4, Ccl2, L3hypdh, Cops2, Rnf139, Atp5mf, Cr1l, Aamdc, Ankrd10, Fn3k, Ndufa10l1, Rbis, Decr1, Rps20, Rpl23, Sctr, Uqcrc2, Sptlc1, Ndufb2,
St3gal6, Ibsp, Hprt1, Gpx3, Yrdc, Atp5po, Mpc1, Ltap1, Ovca2, Unc50, Nit2, Ephx1, Gsta2, Mcrip2, Acaa1b, Mrps7, Psmd6, Chordc1, Mdh2, Pnpt1, Pdcd6ip, Gstp1, Smtnl2, Mrpl15, Ilk,
Sod2, Dnajc15, Ndufb5, Nqo1, Uba2, Cyp2e1, Dpp7, Tob2, Acadm, Lmbrd1, Txn1, Fam120a, Atp5mc1, Xylb, Txndc12, Cubn, Rbp1, Bsg, Fam162a, Tmem205, Rpsa, Atp5mc3, Kdelr2, Psma5, Wdr12,
Prdx1, Tagln2, Cyp51, Rps6, As3mt, Retsat, Rps3a, Nme1, Tmem14c, Babam2, Chpt1, Upb1, Trpm7, Cct2, Ndufb10, Mrpl27, Acta2, Stmn1, Rida, Amfr, Sar1b, Mettl3, Timm10, Tmem256, Rhog,
Fbxw5, UGT1A6, Ndufa3, Fbp1, Hspe1, Pdcd2, Tmed2, Trim35, Acat1, Cyp2c6, Chchd3, Slc40a1, Afg1l, Ggh, Cdc50a, Sub1, Ugp2, Acp2, Grpel1, Uqcrh, Msl1, Armc5, Pmpca, Rpl39, Pacc1,
Ran, Plaat3, Ehd1, Psat1, Dao, Vdac3, Mrpl11, Gnpnat1, Mrpl28, Sult1c2a, Cops9, Rps19, Esd, Sod1, Akr1b1, Purb, Erlin1, Zfand6, Mgst1, Dph3, Timm13, Defb1, Son, Nme2, Cmbl,
Bex3, Ndufa5, Hexa, Selenof, Rab11fip3, Gstm1, Gsta3, Zfp469, Tmed7, Ces1c, Samm50, Enpep, Atp6v1f, Med21, Ankrd13c, Aasdhppt, Ppa1, Ddc, Isyna1, Bola1, Rhoc, Ndufv2, Comt, Pfdn5, Eif4e, Camk2n1,
Atp5pb, Cyp3a18, Rhcg, Nedd8, Cltrn, Tm9sf2, Lypla1, Fam180a, Med6, Hsd11b2, Rbm8a, Cwc27, Rnf7, Spp2, Luc7l2, Ndrg1, Rps10, Pgcka1, Hand1, Selenow, Calml4, Acyp1, Lsm5, Pbld1, Hdip1,
Tnfsf12, Sat2, Acads, Mrps30, Exosc4, Brk1, Irak1, Khdc4, Chrac1, Wfdc2, Selenoh, S100a4, Fth1, Cox7a2l, Fmc1, RGD1565157, Sox18, Rpl35a, Mgmt, Urod, Immt, Snrpel1, Glb1, Sult1a1, Eif3h,
Dram2, Gpm6a, Atg2a, RGD1564906, Kcna2, Atp5f1c, Uqcc2, Jup, Sec11c, Rilpl2, Tmem11, Psma4, Pop5, Rfwd3, Tsku, Cavin2, Fgf9, Fmo5, Ipo7, Ubl3, Vps29, Bola3, Dusp11, Mrpl53, Pah,
Epcam, C5h1orf210, Churc1

Down-regulated or lower (271):
Btg2, Canx, Mif, Hbs1l, Hspa5, Banf1, Tsc22d4, Cth, Pgam1, Emc3, Rbm10, Atp6v0e2, Sostdc1, HIST1H4B, Cstb, Gclm, Cd63, Anp32e, Sdhb, Hk1, Ywhah, Clcnka, Adss2, Dst, Sparc,
Plpp3, Tgm2, Pxmp4, Akr1a1, Copa, Bkgd, Ltbp4, Rps15, Serping1, Atp1b1, Ak3, Lrp2, Pts, C1qbp, Tmlhe, Echs1, Mag, Nherf1, Usp2, Umod, Bckdk, Abhd14b, Rab29, Eef1b2, Ephx2,
Dusp7, Ldha, Sypl1, Atp5f1a, Plekhb2, Guk1, Rap1gap, Ppp1r1a, Map3k12, Snw1, C1qc, Puf60, Tpcn1, Pck1, Atp6v1a, Mpp1, Cd74, Slc7a12, Dlc1, Copz1, Lgals3bp, Bach1, Usp8, Rnf10, Bri3,
Tspan3, Dgkg, Mrfap1, Bgn, Slco1a1, Abhd14a, Osgin1, Pecr, Sumo3, Acss2, Csrp1, Vdac2, Ap2m1, Khk, Cotl1, Eps8l2, Slc3a1, C17h6orf62-ps1, Mgat3, Serp1, Rin2, Gc, Ermp1, Sec22b, Pnp,
Ube2b, Septin4, Klf9, Copb2, Map4k3, Brd2, Gstt3, Coa5, Col4a1, Anpep, Irf2bpl, Clp1, Fbln5, Slc25a3, Pccb, Proc, Odc1, Clcn1, Tmem252, Atrnl1, LOC690109, Slc38a2, Gucy1b2, Slc22a2, Tpm4,
Igfbp5, Tns1, Smagp, Ivns1abp, Mrps35, Acy1, Rnps1, Mrps5, Grn, Ube2z, Hspa8, Nedd4, Glmp, Sf3b2, Txnip, Tsc22d1, Sert1, Ttc13, Ranbp9, Cndp1, Aifm1, Ctbp1, Tpt1, Tmem176a, Cpt1a,
Cdh1, RGD1561181, Egf, Pnpla2, Rhot1, Tln1, Arf4, Pttg1ip, Atp6ap2, Stat3, Agxt2, Slc25a10, Egln1, Pgap6, Gatm, Thada, Idh3g, Atp1b3, Fbxw11, Spp1, Haao, Spats2, Slc37a4, Ddx6, Hao2,
Prph, Wbp2, C13h1orf115, Vmp1, Slc7a7, Cycs, Lamp1, Calb1, Apoo, H1f0, Dio1, Taldo1, Ccdc47, Ccni, Nnt, Tmem50b, Srsf5, Dpp4, Cuta, Gamt, Sptbn1, Nit1, Eif4g2, Gadd45a, Adra1b,
Psmd3, Anxa5, Plpp2, Etnk1, Gk, Tmed10, Atp5f1d, Pkig, Cryab, Tcp1, Iah1, Aadat, Slc19a1, Ctdsp1, Trappc1, Dusp2, Eif3g, Mpnd, Mllt6, Degs1, Ppp2r1b, Herpud1, Slc4a4, Cxcl12, Cxxc5,
Itm2c, Rab11b, Aldh6a1, Selenop, Snx3, Rraga, Eif5, Fxyd2, Eps8, LOC120102456, Psme1, Rnf5, Tubb4b, RT1-Da, Sdcbp, Cisd1, Rpl10, P4hb, Lad1, Zeb1, Smad5, Minpp1, Rps11, Myh9, Pyroxd2,
Fmo1, Atp5mc2, Ahcy, Mbd3, Tff3, Hmgn1, Gclc, Nlgn2, Prlr, Slc6a18, Ppp1r1b, Gars1, Psma1, Spon1, Psmd4, Atp6v1c1, Shb, Acsm2, Micos10, Pcbp1, Hnmt
